Set: LJP008 A549 24H-PD-0325901-0.12
Species: Homo sapiens
Database: Enrichr library LINCS L1000 Chem Pert
Set type: genes differentially expressed after treatment with a drug or compound
Resource: https://clue.io/

Up-regulated or higher (87):
DSP, CAT, IFI27, ADGRG1, VPS13C, COL4A1, AKR1C3, LAMA3, S100A10, DDAH2, AKR1C2, CCNG2, LMCD1, PDCD4, PDZK1IP1, SYBU, C5AR1, CRIP1, ACKR3, MSRB1, PNRC1, SIK1, FSTL3, F13A1, MSRB2,
RETREG1, SERPINB1, IFI30, VAMP8, DNAJB2, CARMIL1, TUBA1A, SH3BGRL, HLA-F, RASSF2, DUSP1, PDLIM1, ERBB2, NFIL3, CFD, NDRG1, NREP, PSMB8, SYNGR3, SERPINE1, PHYH, SULT1A1, OPTN, BIRC3, MS4A6A,
SHTN1, GADD45B, EFNA1, ANXA4, CCDC92, VAT1, ISG15, AKR1C1, DSG2, TSKU, MAF, SLC1A1, SULT1A2, GRN, LOX, MVP, HMOX1, ORAI3, NPEPL1, TRAM2, DUSP3, CLU, AHNAK, ABHD4, FADS3,
ALDH5A1, CYFIP2, TNIP1, MTSS1, MX2, PXDN, FOSL2, YPEL5, CFB, SCD, FILIP1L, PBXIP1

Down-regulated or lower (88):
- SKP2 (S-phase kinase associated protein 2)
- LTF (lactotransferrin)
- PTPN12 (protein tyrosine phosphatase non-receptor type 12)
- CLEC11A (C-type lectin domain containing 11A)
- STEAP1 (STEAP family member 1)
- PTGDS (prostaglandin D2 synthase)
- NTS (neurotensin)
- DBF4 (DBF4-CDC7 kinase regulatory subunit)
- DLK1 (delta like non-canonical Notch ligand 1)
- IGF2BP3 (insulin like growth factor 2 mRNA binding protein 3)
- MGP (matrix Gla protein)
- HOPX (HOP homeobox)
- APP (amyloid beta precursor protein)
- TSPAN5 (tetraspanin 5)
- MLPH (melanophilin)
- ST3GAL5 (ST3 beta-galactoside alpha-2,3-sialyltransferase 5)
- RGS2 (regulator of G protein signaling 2)
- ALDH1A2 (aldehyde dehydrogenase 1 family member A2)
- DKK1 (dickkopf Wnt signaling pathway inhibitor 1)
- TIPIN (TIMELESS interacting protein)
- HELLS (helicase, lymphoid specific)
- CHST2 (carbohydrate sulfotransferase 2)
- KIF18B (kinesin family member 18B)
- GRWD1 (glutamate rich WD repeat containing 1)
- NAV3 (neuron navigator 3)
- NPM3 (nucleophosmin/nucleoplasmin 3)
- SQOR (sulfide quinone oxidoreductase)
- H4C3 (H4 clustered histone 3)
- SLC35F2 (solute carrier family 35 member F2)
- SPRY4 (sprouty RTK signaling antagonist 4)
- SPRY1 (sprouty RTK signaling antagonist 1)
- SRSF7 (serine and arginine rich splicing factor 7)
- GINS2 (GINS complex subunit 2)
- TNFRSF21 (TNF receptor superfamily member 21)
- TMEM158 (transmembrane protein 158)
- PRKCH (protein kinase C eta)
- DTL (denticleless E3 ubiquitin protein ligase adapter)
- PHLDA1 (pleckstrin homology like domain family A member 1)
- CDC6 (cell division cycle 6)
- C7 (complement C7)
- MMP9 (matrix metallopeptidase 9)
- CDC20 (cell division cycle 20)
- CDC25A (cell division cycle 25A)
- ETV1 (ETS variant transcription factor 1)
- ITGB5 (integrin subunit beta 5)
- ETV5 (ETS variant transcription factor 5)
- MCM4 (minichromosome maintenance complex component 4)
- SPRED2 (sprouty related EVH1 domain containing 2)
- PHLDA2 (pleckstrin homology like domain family A member 2)
- CCND1 (cyclin D1)
- SPRY2 (sprouty RTK signaling antagonist 2)
- PRIM1 (DNA primase subunit 1)
- TFPI2 (tissue factor pathway inhibitor 2)
- HMGA2 (high mobility group AT-hook 2)
- GALNT6 (polypeptide N-acetylgalactosaminyltransferase 6)
- GINS1 (GINS complex subunit 1)
- HBEGF (heparin binding EGF like growth factor)
- RFC3 (replication factor C subunit 3)
- DUSP6 (dual specificity phosphatase 6)
- YKT6 (YKT6 vesicular SNARE protein)
- ARHGDIB (Rho GDP dissociation inhibitor beta)
- HOMER1 (homer scaffold protein 1)
- CD1E (CD1e molecule)
- FOSL1 (FOS like 1, AP-1 transcription factor subunit)
- RFC5 (replication factor C subunit 5)
- PHGDH (phosphoglycerate dehydrogenase)
- POLE2 (DNA polymerase epsilon 2, accessory subunit)
- CHI3L1 (chitinase 3 like 1)
- LIF (LIF interleukin 6 family cytokine)
- NPY (neuropeptide Y)
- RNF167 (ring finger protein 167)
- CTNNAL1 (catenin alpha like 1)
- IER3 (immediate early response 3)
- NR2F1 (nuclear receptor subfamily 2 group F member 1)
- GEM (GTP binding protein overexpressed in skeletal muscle)
- NT5E (5'-nucleotidase ecto)
- RPL39L (ribosomal protein L39 like)
- UBE2S (ubiquitin conjugating enzyme E2 S)
- DUSP4 (dual specificity phosphatase 4)
- SPARCL1 (SPARC like 1)
- RAP1GAP (RAP1 GTPase activating protein)
- SFRP1 (secreted frizzled related protein 1)
- PFAS (phosphoribosylformylglycinamidine synthase)
- IL1R2 (interleukin 1 receptor type 2)
- PDE4B (phosphodiesterase 4B)
- CCL2 (C-C motif chemokine ligand 2)
- CCNA2 (cyclin A2)
- BOP1 (BOP1 ribosomal biogenesis factor)
